Organism: Homo sapiens
Source: Harmonizome dataset Tahoe Therapeutics Tahoe 100M Perturbation Atlas
Set type: drug perturbation
Association: gene-drug perturbation associations by differential expression of gene following drug perturbation
Measurement: gene expression by RNA-seq

Increased expression (100):
- HSPA5 (heat shock protein family A (Hsp70) member 5)
- MT2A (metallothionein 2A)
- FN1 (fibronectin 1)
- HSP90B1 (heat shock protein 90 beta family member 1)
- BIRC3 (baculoviral IAP repeat containing 3)
- ELL2 (elongation factor for RNA polymerase II 2)
- TOP1 (DNA topoisomerase I)
- AHNAK (AHNAK nucleoprotein)
- SSBP2 (single stranded DNA binding protein 2)
- EPS8 (EGFR pathway substrate 8, signaling adaptor)
- RAD21 (RAD21 cohesin complex component)
- HOMER2 (homer scaffold protein 2)
- FKBP5 (FKBP prolyl isomerase 5)
- IL6ST (interleukin 6 cytokine family signal transducer)
- ERRFI1 (ERBB receptor feedback inhibitor 1)
- PHLDB2 (pleckstrin homology like domain family B member 2)
- NPM1 (nucleophosmin 1)
- MBNL1 (muscleblind like splicing regulator 1)
- CTNNB1 (catenin beta 1)
- ITGB1 (integrin subunit beta 1)
- RNF145 (ring finger protein 145)
- ANXA2 (annexin A2)
- UBE2E2 (ubiquitin conjugating enzyme E2 E2)
- MARCHF6 (membrane associated ring-CH-type finger 6)
- MMAB (metabolism of cobalamin associated B)
- NAMPT (nicotinamide phosphoribosyltransferase)
- HNRNPA2B1 (heterogeneous nuclear ribonucleoprotein A2/B1)
- HMGB2 (high mobility group box 2)
- CANX (calnexin)
- NEDD4L (NEDD4 like E3 ubiquitin protein ligase)
- ATP1A4 (ATPase Na+/K+ transporting subunit alpha 4)
- HIF1A (hypoxia inducible factor 1 subunit alpha)
- SGPP2 (sphingosine-1-phosphate phosphatase 2)
- JAK1 (Janus kinase 1)
- DHX15 (DEAH-box helicase 15)
- NCKAP1 (NCK associated protein 1)
- FGD4 (FYVE, RhoGEF and PH domain containing 4)
- USP3 (ubiquitin specific peptidase 3)
- TFG (trafficking from ER to golgi regulator)
- AKAP13 (A-kinase anchoring protein 13)
- RYBP (RING1 and YY1 binding protein)
- RBM39 (RNA binding motif protein 39)
- ACSL3 (acyl-CoA synthetase long chain family member 3)
- ASAP1 (ArfGAP with SH3 domain, ankyrin repeat and PH domain 1)
- ZFAND3 (zinc finger AN1-type containing 3)
- PLEC (plectin)
- FXR1 (FMR1 autosomal homolog 1)
- MT1E (metallothionein 1E)
- DHX9 (DExH-box helicase 9)
- TGFBR2 (transforming growth factor beta receptor 2)
- ATP2B1 (ATPase plasma membrane Ca2+ transporting 1)
- TIPARP (TCDD inducible poly(ADP-ribose) polymerase)
- HNRNPU (heterogeneous nuclear ribonucleoprotein U)
- SDC4 (syndecan 4)
- MSMO1 (methylsterol monooxygenase 1)
- MAL2 (mal, T cell differentiation protein 2)
- EGFR (epidermal growth factor receptor)
- DYRK1A (dual specificity tyrosine phosphorylation regulated kinase 1A)
- CLINT1 (clathrin interactor 1)
- FCHO2 (FCH and mu domain containing endocytic adaptor 2)
- HSPA8 (heat shock protein family A (Hsp70) member 8)
- ANXA5 (annexin A5)
- ADAM9 (ADAM metallopeptidase domain 9)
- ATP2B4 (ATPase plasma membrane Ca2+ transporting 4)
- KDM3A (lysine demethylase 3A)
- RBM33 (RNA binding motif protein 33)
- LRRC1 (leucine rich repeat containing 1)
- CHD1 (chromodomain helicase DNA binding protein 1)
- G2E3 (G2/M-phase specific E3 ubiquitin protein ligase)
- SLC20A1 (solute carrier family 20 member 1)
- EEF1A1 (eukaryotic translation elongation factor 1 alpha 1)
- CTNNA1 (catenin alpha 1)
- STK24 (serine/threonine kinase 24)
- PPP2R2A (protein phosphatase 2 regulatory subunit Balpha)
- APP (amyloid beta precursor protein)
- YAP1 (Yes1 associated transcriptional regulator)
- XPR1 (xenotropic and polytropic retrovirus receptor 1)
- TANC2 (tetratricopeptide repeat, ankyrin repeat and coiled-coil containing 2)
- ANKRD28 (ankyrin repeat domain 28)
- TAF1D (TATA-box binding protein associated factor, RNA polymerase I subunit D)
- RLF (RLF zinc finger)
- PJA2 (praja ring finger ubiquitin ligase 2)
- IQGAP1 (IQ motif containing GTPase activating protein 1)
- HNRNPDL (heterogeneous nuclear ribonucleoprotein D like)
- RPL7 (ribosomal protein L7)
- FAR1 (fatty acyl-CoA reductase 1)
- ESYT2 (extended synaptotagmin 2)
- ECT2 (epithelial cell transforming 2)
- ZNF292 (zinc finger protein 292)
- RYK (receptor like tyrosine kinase)
- CD55 (CD55 molecule (Cromer blood group))
- CAPZA2 (capping actin protein of muscle Z-line subunit alpha 2)
- NUP58 (nucleoporin 58)
- TRA2B (transformer 2 beta homolog)
- GBE1 (1,4-alpha-glucan branching enzyme 1)
- RASA2 (RAS p21 protein activator 2)
- EIF3E (eukaryotic translation initiation factor 3 subunit E)
- GARS1 (glycyl-tRNA synthetase 1)
- OLA1 (Obg like ATPase 1)
- EREG (epiregulin)

Decreased expression (100):
FTL, POTEF, GAPDH, ITGA2, PTMA, IFI27, FBXO32, HSP90AA1, TMSB10, NDRG1, IGFBP3, SOX4, ACTG1, CSTB, ISG15, IFI6, GRB10, LIMCH1, EXT1, GPRC5A, HLA-B, RAB11FIP1, ZFP36L1, ERO1A, SAMD4A,
IFITM3, IFI16, SMURF1, HLA-A, IFITM1, RPL35A, MYO6, PABPC1, F3, DTNA, TPT1, TMSB4X, TM4SF1, MDK, MACC1, ENO2, VIM, LPP, HSPB1, PARP14, WSB1, TPM4, VEGFA, UBE2H, MAP3K13,
MX2, MYO1E, RPLP2, HMGA1, ENO1, GNAS, CLDN4, SQSTM1, RPS13, SH3KBP1, TPI1, CCND1, COXFA4L3, RNF213, RPLP1, LY6E, MRPS6, NUCKS1, RPS19, EIF1, ARHGEF3, RBM47, RPS8, WASF2, RALA,
KRT19, ARHGAP5, ACBD3, BLZF1, PLAUR, PKM, MAP1B, SEMA3A, EIF2AK2, FAM3C, LMNA, RPS6, MXD1, RPL9, IFIH1, LGALS3, RPL37A, P4HB, PGBD5, ITCH, RPS23, LOC102724023, H3-3B, DDX60, DUSP10

Set: Clobetasol propionate_NCI-H2347
Clobetasol propionate perturbation in NCI-H2347 cell line (Tahoe Therapeutics)
